Gene list: GALR3 FBS
Species: Homo sapiens
Database: Enrichr library LINCS L1000 Chem Pert Consensus Sigs
Set type: genes differentially expressed after treatment with a drug or compound
Resource: https://maayanlab.cloud/sigcom-lincs/#/Download

Up-regulated or higher (249):
ACO2, ADAMTS1, ADGRG6, ADM, AKAP8L, ALAS1, ALDH7A1, APOD, AQP1, ARFGAP3, ARL6IP5, ARMCX3, ARNT2, ASRGL1, BACH2, BAG3, BIK, BIRC2, BIRC3, BMP2, C3, CAMKK2, CAP2, CAPN6, CBS,
CCL19, CCL5, CD14, CD200, CD79B, CD8A, CFB, CHGB, CISD1, CKB, CKS2, CLEC2B, COCH, COL4A5, COL6A2, COQ10B, CPM, CRELD2, CRIP1, CRY1, CSNK1E, CST1, CST3, CST4, CX3CR1,
CXCL10, CXCL13, CXCL9, CYP1B1, CYP26B1, DAPK1, DCK, DENND2D, DEPP1, DNAJB1, DNAJC1, DSP, ECI2, EFHD1, EGR1, EGR3, ENC1, ENPP1, EPHA4, ERGIC2, ESRRG, EVI2A, EXPH5, FAM8A1, FKBP5,
FLRT3, FN1, FOLR1, FOS, FOXC1, FOXG1, FRS2, FZD7, GADD45A, GAS1, GCH1, GEM, GLG1, GMDS, GNAL, GPC3, GPX7, HERPUD1, HIVEP2, HOXB2, HSPA1A, HSPA6, HSPB1, IDO1, IFIT2,
IFITM1, IGFBP3, INTS3, IPO13, ISG20, ITGA6, ITPR1, KCNAB1, KCTD12, KLF4, KRT15, KRT17, KRT23, LAMP5, LAPTM5, LDB3, LEPROT, LGALS2, LIMS1, LPAR1, LTBP1, LTF, LYRM4, MAL, MAN2A1,
MB, MCM6, MEIS1, MFAP5, MFHAS1, MICAL2, MIF, MMP7, MNAT1, MPZL2, MSLN, MT1E, MT1F, MT1HL1, MT1X, MUC5B, MYH10, MYT1L, NCAM1, NEFM, NFAT5, NFE2L1, NNMT, NPTN, NPY,
NR3C1, NR4A1, NRGN, NRIP3, NRN1, NRXN3, NSG2, NUCB2, NUDT9, NUSAP1, OGFRL1, P2RX4, PBX3, PCK2, PCLAF, PCNA, PCP4, PDE10A, PDYN, PEG10, PELI1, PGC, PHKA1, PIP, PLAAT4,
PNP, PNRC1, POU2AF1, PPP1R1A, PPP1R9A, PTPRM, PTPRN2, RASGRP3, RASSF4, RCAN2, RCN1, RDX, REEP1, RGS16, RHOB, RXYLT1, SCGB2A1, SCO2, SEC62, SERPINA6, SERPINI1, SFTPA2, SIRT3, SIX2, SLC12A5,
SLC3A1, SLC43A3, SMYD3, SNAP25, SNX11, STAG3, STOM, STXBP6, SULT1C2, SV2B, SYNE2, TAC1, TAP1, TFPI2, TGFBR3, THAP11, THBS1, TIMM9, TMEM47, TMPRSS3, TMT1A, TNFAIP3, TNFRSF10B, TNFSF10, TOB1,
TOB2, TPST2, TRPM4, TRPS1, TUBB2A, TUSC3, TXNDC9, TYMS, UAP1, UFL1, UGT8, UPK1B, UVRAG, VAV3, VLDLR, VTCN1, WFS1, WIF1, XCL1, XPO7, ZBTB38, ZNF22, ZNF451, ZW10

Down-regulated or lower (247):
CXCL1, STON1, AMIGO2, TRIM16, SLC6A8, COPS7A, ARPC1A, WLS, AGL, FBXO7, CAPNS1, PCGF3, RHCG, LGALS3BP, SPRY2, CXCL5, CSRP2, UGDH, SLC75A1, FANCL, UBE2E1, TTC3, ZNF589, FTH1, PTPRE,
CHI3L1, EIF5, DHFR, HHEX, ACSL5, UBE4B, CANT1, SRPX, PYGL, PI3, MATN2, RRAGD, HDAC1, ARRB2, FBXO21, EEIG1, SATB2, CXCL12, FLOT2, PLSCR4, SERPINA5, MALL, ZMIZ1, HMGN1, RNASET2,
HOPX, ZYX, SUPV3L1, AKR1B10, ABCA8, SORL1, IGFBP2, SERPINB4, DPY19L1, MCOLN1, EFEMP1, BEX3, SH3BP4, CXCL8, RNF144A, SMYD2, ESYT1, CTNNB1, HPCAL1, SLC4A2, VAT1, PDGFRA, MYO1F, GSTT1, ADGRL4,
INPP5F, CYP4B1, WTAP, MLPH, PID1, GAP43, SCRN1, NTS, CTNND1, TP53I3, MLF2, NPTX2, SESN1, IRAK1, GRAMD1C, LPCAT1, PTP4A2, XYLT1, UTP14A, UBE3B, DLG5, GATM, ADAM19, NR2F1, POLR2I,
ENAH, RNPEP, TBC1D16, MBOAT7, ETF1, FLT1, FCGR3B, PFN2, USP6NL, RPS6KA2, CD320, LSP1, CLCA4, DPYSL3, MARCKSL1, RNF187, ATP9A, P3H2, TFRC, GABRE, HDGFL3, TYRP1, MGAT4B, NQO1, SORD,
SPRR2B, CTTN, EPHA2, RBM26, CD36, SRSF6, REEP5, SELENBP1, SPRY4, NBEAL2, FABP4, AP2S1, TM4SF1, RNF130, SFRP4, NELL2, PRKACB, DHCR24, GOLGA8H, MLLT11, CEACAM6, ARPC1B, S100A7, KCTD5, SPRR3,
ETFB, DCTD, NLGN4X, FAM13A, CNDP2, ABCC1, ANO1, LGALS4, LZTFL1, BHLHE41, KRT13, S100A8, HPGD, CNOT4, ALOX5, CALR, CITED1, MGP, MAPK13, ALCAM, NDRG4, ZNF580, CMTM6, DEFB4A, MTA1,
GOLGA8A, DHRS3, PIEZO1, TPM4, TMEM45A, STAB1, PNPLA6, DSE, EIF5A, TIMELESS, PIR, S100A9, SMARCA1, TMEM147, KAT6B, ADIRF, TRIB2, CPT1A, TGFBI, PPIF, AK1, ADGRG1, NR2F6, PLAT, ALDH3B2,
LYN, SLC1A1, DUOX2, LASP1, CHCHD7, HSD17B2, RNPS1, GPR137B, SERPINB3, OPN3, S100A12, SCD, PPDPF, IL20RA, GPX2, ALDH1A3, TBC1D2B, VDAC1, LAPTM4B, EFHD2, ASPH, NHP2, DIAPH2, AKR7A2, NES,
AVL9, CLIP2, NPC2, SERINC5, FNBP1L, TAF1D, TGFB1, DDX3X, SYNPO, AKR7A3, SLCO4A1, AKAP12, CDH2, MAGEB2, ABCC3, SLC35E2B, ZDHHC6, RRS1, NUP133, G6PD, PRKD1, MAPKAPK3
